# Rucaparib (phosphate)_MIA PaCa-2

Organism: Homo sapiens
Source: Harmonizome dataset Tahoe Therapeutics Tahoe 100M Perturbation Atlas
Set type: drug perturbation
Association: gene-drug perturbation associations by differential expression of gene following drug perturbation
Measurement: gene expression by RNA-seq

Rucaparib (phosphate) perturbation in MIA PaCa-2 cell line (Tahoe Therapeutics)

Increased expression (100):
- GPRC5A (G protein-coupled receptor class C group 5 member A)
- GAPDH (glyceraldehyde-3-phosphate dehydrogenase)
- ERRFI1 (ERBB receptor feedback inhibitor 1)
- HSP90B1 (heat shock protein 90 beta family member 1)
- TMSB4X (thymosin beta 4 X-linked)
- TXNRD1 (thioredoxin reductase 1)
- PABPC1 (poly(A) binding protein cytoplasmic 1)
- AHNAK (AHNAK nucleoprotein)
- RAI1 (retinoic acid induced 1)
- HSPA5 (heat shock protein family A (Hsp70) member 5)
- EEF2 (eukaryotic translation elongation factor 2)
- VIM (vimentin)
- HSP90AB1 (heat shock protein 90 alpha family class B member 1)
- TM4SF1 (transmembrane 4 L six family member 1)
- UAP1 (UDP-N-acetylglucosamine pyrophosphorylase 1)
- ITGB1 (integrin subunit beta 1)
- CENPF (centromere protein F)
- ACTG1 (actin gamma 1)
- RTN4 (reticulon 4)
- TOP2A (DNA topoisomerase II alpha)
- NPM1 (nucleophosmin 1)
- ERO1A (endoplasmic reticulum oxidoreductase 1 alpha)
- SPAG9 (sperm associated antigen 9)
- LOC112694756 (uncharaterized LOC112694756)
- MACF1 (microtubule actin crosslinking factor 1)
- CANX (calnexin)
- TRIP12 (thyroid hormone receptor interactor 12)
- HNRNPA2B1 (heterogeneous nuclear ribonucleoprotein A2/B1)
- HSP90AA1 (heat shock protein 90 alpha family class A member 1)
- GARS1 (glycyl-tRNA synthetase 1)
- EREG (epiregulin)
- MT2A (metallothionein 2A)
- MKI67 (marker of proliferation Ki-67)
- KLF6 (KLF transcription factor 6)
- FTH1 (ferritin heavy chain 1)
- MAP1LC3B (microtubule associated protein 1 light chain 3 beta)
- IGF2BP3 (insulin like growth factor 2 mRNA binding protein 3)
- BCAR3 (BCAR3 adaptor protein, NSP family member)
- APP (amyloid beta precursor protein)
- SLC4A7 (solute carrier family 4 member 7)
- TMEM41B (transmembrane protein 41B)
- EIF4G2 (eukaryotic translation initiation factor 4 gamma 2)
- NAMPT (nicotinamide phosphoribosyltransferase)
- SMC4 (structural maintenance of chromosomes 4)
- SLC38A2 (solute carrier family 38 member 2)
- SRGAP1 (SLIT-ROBO Rho GTPase activating protein 1)
- EEF1A1 (eukaryotic translation elongation factor 1 alpha 1)
- SMURF2 (SMAD specific E3 ubiquitin protein ligase 2)
- ASAP1 (ArfGAP with SH3 domain, ankyrin repeat and PH domain 1)
- NUCKS1 (nuclear casein kinase and cyclin dependent kinase substrate 1)
- EZR (ezrin)
- DYNC1H1 (dynein cytoplasmic 1 heavy chain 1)
- SRGN (serglycin)
- HSPA9 (heat shock protein family A (Hsp70) member 9)
- ANLN (anillin, actin binding protein)
- PRKDC (protein kinase, DNA-activated, catalytic subunit)
- KMT2E (lysine methyltransferase 2E (inactive))
- ANXA1 (annexin A1)
- ARL6IP1 (ARL6 interacting reticulophagy regulator 1)
- AP2B1 (adaptor related protein complex 2 subunit beta 1)
- PHLDB2 (pleckstrin homology like domain family B member 2)
- CKAP5 (cytoskeleton associated protein 5)
- JMJD1C (jumonji domain containing 1C)
- PTPN12 (protein tyrosine phosphatase non-receptor type 12)
- SRRM2 (serine/arginine repetitive matrix 2)
- YBX1 (Y-box binding protein 1)
- CSDE1 (cold shock domain containing E1)
- PGK1 (phosphoglycerate kinase 1)
- KPNA4 (karyopherin subunit alpha 4)
- MYH9 (myosin heavy chain 9)
- TOP1 (DNA topoisomerase I)
- PPP2R2A (protein phosphatase 2 regulatory subunit Balpha)
- ZNF292 (zinc finger protein 292)
- FXR1 (FMR1 autosomal homolog 1)
- CEP170 (centrosomal protein 170)
- ZEB1 (zinc finger E-box binding homeobox 1)
- SET (SET nuclear proto-oncogene)
- ARRDC3 (arrestin domain containing 3)
- SEPTIN7 (septin 7)
- SYNCRIP (synaptotagmin binding cytoplasmic RNA interacting protein)
- HOOK2 (hook microtubule tethering protein 2)
- GCNT2 (glucosaminyl (N-acetyl) transferase 2 (I blood group))
- MT1X (metallothionein 1X)
- ADAM17 (ADAM metallopeptidase domain 17)
- YWHAQ (tyrosine 3-monooxygenase/tryptophan 5-monooxygenase activation protein theta)
- EMP1 (epithelial membrane protein 1)
- SRPK2 (SRSF protein kinase 2)
- YBX3 (Y-box binding protein 3)
- ACTR2 (actin related protein 2)
- YWHAE (tyrosine 3-monooxygenase/tryptophan 5-monooxygenase activation protein epsilon)
- TNFRSF10D (TNF receptor superfamily member 10d)
- ZFAND3 (zinc finger AN1-type containing 3)
- OGA (O-GlcNAcase)
- CSNK1A1 (casein kinase 1 alpha 1)
- PRRC2C (proline rich coiled-coil 2C)
- IGF2BP2 (insulin like growth factor 2 mRNA binding protein 2)
- BZW1 (basic leucine zipper and W2 domains 1)
- KMT2C (lysine methyltransferase 2C)
- KIF5B (kinesin family member 5B)
- USP34 (ubiquitin specific peptidase 34)

Decreased expression (100):
TP63, HLA-B, SEMA3A, NFAT5, TMSB10, CADM2, RASSF8, ZDHHC14, TNS3, RPL35A, RPL31, FTL, IL1RAPL1, IMMP2L, EFNA5, SEMA3C, TPT1, RPS6, SP100, GBE1, RPL37A, WARS1, IFIH1, ENO2, CSMD3,
RPL36A, EIF2AK2, EPHA4, RPLP1, PARP14, RNF213, RIGI, RPL37, RPS29, IFI6, RPS23, DPYD, RPS19, PSD3, RPS24, TIMP2, RPL36, RPS10, DNER, B2M, PRELID2, EGR1, SDK1, TSC22D1, ISG15,
NR2F1, ESYT2, DLG1, RPS25, DST, LOC102724023, SERPINA3, IFIT3, IFITM1, INTS6, DPH6, RPS12, HMGA1, WSB1, RPLP2, HLA-A, PLOD1, SLC25A37, RPS27, TGM2, RPS17, PLSCR1, CFAP299, TNFAIP2, RPL34,
TRIM56, RPS13, RPL38, ZBTB20, IFITM3, PMP22, NFKBIA, ZSWIM6, COL5A2, TPRG1, ANKRD26, SCD, HSPG2, PFKFB4, EPB41, EHBP1, AEBP2, GNGT1, DDX60L, PLIN2, TRIM5, RAD51B, RPS3, MEF2A, SMAD9
